Organism: Mus musculus
Source: Enrichr library RNAseq Automatic GEO Signatures Mouse
Set type: genes differentially expressed between conditions of a GEO RNA-seq study

Up-regulated or higher (250):
1700025G04Rik, Abcc2, Ablim1, AC149090.1, Actr3, Adam10, Adam23, Adamtsl4, Adcy7, Add3, Adgb, Aebp1, Agfg1, Ahcyl2, Ak1, Akr1c13, Alg6, Anxa11, Arl8a, Arpc2, Art3, Atf6, Atp6v0a1, Atxn10, B2m,
B3galt5, Bcl2, Bcl2l1, Bend6, Bfsp2, Bola3, C920009B18Rik, Cacnb3, Cavin2, Ccdc136, Ccn2, Ccnd1, Ccng1, Cd109, Cdkn1a, Cflar, Chmp4b, Col16a1, Cp, Cpne4, Creg1, Csrp1, Ctsa, Ctsb, Cyb5r3,
Cyfip2, Dbnl, Dcaf6, Dcaf8l, Dclk2, Dennd2a, Dkk3, Dlgap4, Dnai1, Dnajc10, Dok5, Dpy19l1, Edem3, Eif2ak2, Ephx1, Ercc5, Fam177a2, Fam178b, Fam20b, Fam81a, Fgf1, Fyb1, Gaa, Ganc, Garin1b,
Gask1b, Gba1, Gbp3, Gbp7, Gdf11, Glrx2, Gnb4, Gns, Gpc1, Gpnmb, Grina, Gsn, Gstp1, Hebp2, Hmga2, Hsd11b1, Hsd17b7, Dap, Ifi27, Ifit3, Ifitm3, Irak2, Irf9, Irgm1, Isg15,
Itgb3, Itm2b, Itpkb, Kazn, Kctd12, Klhl30, Ksr1, Lactb2, Laptm4a, Lgals3, Lgals9, Lima1, Lmbrd1, Lypla1, Mapre1, Mapre3, Matn3, Megf10, Mettl21a, Mgat5, Mgll, Mindy2, Mitd1, Mlph, Mr1,
Mreg, Msrb3, Psap, Mtmr10, Mxra7, Mylk, Myo1e, Myof, Nabp1, Nagk, Ncald, Nceh1, Nckap5l, Ndrg3, Nfatc1, Nfatc2, Niban1, Nkain1, Oas1a, Oas1g, Oca2, Ogdh, Optn, Osmr, Pakap,
Pam, Pcyox1, Pdlim7, Pdrg1, Pea15a, Phlda3, Phldb3, Phyhipl, Pla2g2e, Pla2g4a, Plekhh2, Plekhm1, Plpp1, Plxnc1, Pmepa1, Ppip5k2, Prnp, Procr, Psmf1, Pspc1, Pygb, Rab5b, Raet1d, Raph1, Relch,
Retreg1, Rgl1, Rhoc, Rigi, Rnf149, Rtn4, Scamp1, Sdc4, Septin2, Serinc3, Serpinb9b, Sgpl1, Sh3bp4, Shc4, Shisa4, Shisa5, Slc19a2, Slc26a7, Slc44a2, Slc66a3, Slc6a8, Smyd2, Snap47, Snx1, Sorbs3,
Sparc, Sparcl1, Specc1, Speg, Srgap1, Srxn1, Sspn, St3gal1, St6gal1, Stard13, Stat1, Stat3, Stau2, Steap3, Stk24, Stx11, Stx7, Syne1, Tagln2, Tes, Tgfb1, Tiam1, Tmbim1, Tmcc3, Tmco1,
Tmf1, Tor1aip1, Tor1aip2, Lcp1, Trim12c, Trim30a, Trp53inp2, Trpm1, Trpv2, Tspan3, Ttyh2, Tubb6, Ubash3b, Ube2l6, Utp14b, Vcl, Vill, Vwa5a, Wdfy1, Wipf3, Xpr1, Xrcc5, Zdhhc2, Zfp991, Znfx1

Down-regulated or lower (250):
Rpl18a, Tango6, Fstl4, Gm21092, Mphosph6, Elapor2, Nfib, Kat6a, Maf, Terf2, Nfix, Hsdl1, Dcdc2a, Fgfr1, Ash2l, Ccdc88c, Tubb3, Rnaseh2a, Rbmxl1, Tars3, Pcdh9, Sf3b3, Bcan, Fzd7, 1500009L16Rik,
Dlc1, Mbp, Klhl2, Eri1, Col4a2, Plagl1, Tgfb2, Ece1, Wwc2, Cilk1, Cfap20, Cnot7, Tlcd4, Sos2, Cd82, Rnf44, Prdm16, Zfp521, Phyh, Epha3, Tcf4, Tfdp1, Serpinh1, Hoxd13, Cnnm1,
Slc4a4, Ttpa, Irf2bp2, Olfm1, Vdac3, Morc4, Dnaja2, Nexn, Tm2d2, Mon1b, Crmp1, Col4a1, Map7d2, Zfp324, Cyp26b1, Mvb12a, Ippk, Zfta, Hmgb2, Tdrkh, Mast3, Pygo1, Brd3, Slit2, Usp10,
Nkd2, Armcx1, Msi1, Fam32a, Babam1, Tbx4, B4galt2, Cacna1s, Def8, Aldh5a1, Fndc3c1, Rad23a, Hapln4, Psmd7, Klhdc4, Eef1a1, Mcoln3, Cherp, Zfp423, Gm15128, Ifi30, Prdx2, Taf5l, Adgrl1, Tle5,
Zfp976, Aif1l, Mbtps1, Lsm4, Trmt1, Gypc, Insr, Inpp1, Lin7c, Trappc5, Tmlhe, Mocos, Rasa3, Cdk14, Mtss2, Iqgap2, Ppp1r9a, Pik3r2, Ddx39a, Ntpcr, Prmt7, Rps6ka6, Nudt21, Pknox2, Unc13b,
Rab11fip4, Fbxo8, Mageh1, Smarca5, Vps36, Mme, Xab2, Get3, Unc119, Taf9b, Nsg1, Mex3a, Neto2, Pon3, Arhgef5, Fkbp8, Arglu1, Brd7, Large1, Styxl2, Nup133, Rpl13, Acat1, Vegfc, Fbxo25,
Cul4a, Usp25, Prrg4, Ist1, Plp2, Ing1, Foxr2, Tor4a, Smg5, Trim25, Smg9, Ints10, Fstl1, Nostrin, Map2k7, Rcc2, Nqo1, Emp1, Cd9, Myo19, Sinhcaf, Hmgn5, Upf3a, Gm15097, Cc2d1a,
Mcoln1, Timm44, Pard3, Fscn1, Dhx38, Ankrd10, Cfdp1, Rragb, Nfatc3, Ap1m1, Acot1, Brme1, Rnf113a2, Nutf2-ps1, Parp8, Chn2, Gsr, Map2, Rfx1, Fto, Gins4, Osgin1, Cenpn, Tbc1d9, Arhgdib,
Sirt1, Cdyl2, Ppp2cb, Armcx4, Frg1, Mau2, Cbr3, Tmem131l, Fsaf1, Nacc1, Cntln, Pafah1b3, Bcl9, Tubgcp3, Zfp618, LHFP, Scarf2, Mamdc2, Slc25a4, Mrpl34, Lratd2, Ing3, Zc3h18, Phaf1, Sfr1,
Lix1l, Pmp22, Foxred2, Pdpn, Erdr1x, Nae1, Cotl1, Lmo1, Chtf8, Nlgn1, Gnpat, Lysmd2, Gca, Pde7b, Cox4i1, Adam9, 4921524J17Rik, Abce1, Smpdl3b, Atmin, Snx25, Gtf2i, Wwp2, Vgll3, 2310022B05Rik

Set: Versus Foxc2-Deficient B16-F1 Melanomas GSE134296 1
Study: GSE134296
